LJP008 HA1E 24H-dasatinib-3.33
Homo sapiens, Enrichr library LINCS L1000 Chem Pert

Set type: genes differentially expressed after treatment with a drug or compound
Resource: https://clue.io/

Up-regulated or higher (96):
- TSC22D1 (TSC22 domain family member 1)
- DDX3Y (DEAD-box helicase 3 Y-linked)
- A2M (alpha-2-macroglobulin)
- TRIM22 (tripartite motif containing 22)
- NFIB (nuclear factor I B)
- HOXA5 (homeobox A5)
- ERBB2 (erb-b2 receptor tyrosine kinase 2)
- PIK3R1 (phosphoinositide-3-kinase regulatory subunit 1)
- H4C3 (H4 clustered histone 3)
- NUSAP1 (nucleolar and spindle associated protein 1)
- SCPEP1 (serine carboxypeptidase 1)
- TMT1A (thiol methyltransferase 1A)
- LITAF (lipopolysaccharide induced TNF factor)
- FBLN1 (fibulin 1)
- EPHX1 (epoxide hydrolase 1)
- RGS2 (regulator of G protein signaling 2)
- TNFSF10 (TNF superfamily member 10)
- ETFB (electron transfer flavoprotein subunit beta)
- MCM3 (minichromosome maintenance complex component 3)
- BTBD3 (BTB domain containing 3)
- P4HTM (prolyl 4-hydroxylase, transmembrane)
- ETV1 (ETS variant transcription factor 1)
- AREG (amphiregulin)
- GSTM3 (glutathione S-transferase mu 3)
- PRG2 (proteoglycan 2, pro eosinophil major basic protein)
- CPS1 (carbamoyl-phosphate synthase 1)
- PRKAR2B (protein kinase cAMP-dependent type II regulatory subunit beta)
- TXNIP (thioredoxin interacting protein)
- ANP32E (acidic nuclear phosphoprotein 32 family member E)
- CADPS2 (calcium dependent secretion activator 2)
- MOAP1 (modulator of apoptosis 1)
- LGALS3BP (galectin 3 binding protein)
- PBX1 (PBX homeobox 1)
- RBBP8 (RB binding protein 8, endonuclease)
- SCGB2A1 (secretoglobin family 2A member 1)
- GBA3 (glucosylceramidase beta 3 (gene/pseudogene))
- CCNE2 (cyclin E2)
- IFIT1 (interferon induced protein with tetratricopeptide repeats 1)
- AZU1 (azurocidin 1)
- DHFR (dihydrofolate reductase)
- RAB13 (RAB13, member RAS oncogene family)
- ASS1 (argininosuccinate synthase 1)
- STAT1 (signal transducer and activator of transcription 1)
- TOB1 (transducer of ERBB2, 1)
- CEBPD (CCAAT enhancer binding protein delta)
- KCNK3 (potassium two pore domain channel subfamily K member 3)
- QKI (QKI, KH domain containing RNA binding)
- SCNN1A (sodium channel epithelial 1 subunit alpha)
- MAN1C1 (mannosidase alpha class 1C member 1)
- ACACB (acetyl-CoA carboxylase beta)
- FTH1 (ferritin heavy chain 1)
- ABAT (4-aminobutyrate aminotransferase)
- PEG3 (paternally expressed 3)
- CYB561 (cytochrome b561)
- SCG5 (secretogranin V)
- IFI6 (interferon alpha inducible protein 6)
- COL3A1 (collagen type III alpha 1 chain)
- TMPO (thymopoietin)
- MSRA (methionine sulfoxide reductase A)
- FCGRT (Fc gamma receptor and transporter)
- MPDZ (multiple PDZ domain crumbs cell polarity complex component)
- BST2 (bone marrow stromal cell antigen 2)
- BEX3 (brain expressed X-linked 3)
- LIG1 (DNA ligase 1)
- PLAAT3 (phospholipase A and acyltransferase 3)
- CDKN1A (cyclin dependent kinase inhibitor 1A)
- NPY1R (neuropeptide Y receptor Y1)
- SYNE2 (spectrin repeat containing nuclear envelope protein 2)
- IFITM1 (interferon induced transmembrane protein 1)
- IFI44L (interferon induced protein 44 like)
- HMGN3 (high mobility group nucleosomal binding domain 3)
- DDIT4 (DNA damage inducible transcript 4)
- PCLAF (PCNA clamp associated factor)
- PSMB8 (proteasome 20S subunit beta 8)
- GOLGA8H (golgin A8 family member H)
- RPS6KA5 (ribosomal protein S6 kinase A5)
- ABCA8 (ATP binding cassette subfamily A member 8)
- LY6E (lymphocyte antigen 6 family member E)
- PRTN3 (proteinase 3)
- ISYNA1 (inositol-3-phosphate synthase 1)
- SLC2A10 (solute carrier family 2 member 10)
- RPS4Y1 (ribosomal protein S4 Y-linked 1)
- PRKACB (protein kinase cAMP-activated catalytic subunit beta)
- ISG15 (ISG15 ubiquitin like modifier)
- CHGB (chromogranin B)
- PJA2 (praja ring finger ubiquitin ligase 2)
- RNF128 (ring finger protein 128)
- MGP (matrix Gla protein)
- CHEK2 (checkpoint kinase 2)
- MT1F (metallothionein 1F)
- PEG10 (paternally expressed 10)
- DDX60 (DExD/H-box helicase 60)
- PSD3 (pleckstrin and Sec7 domain containing 3)
- LIMCH1 (LIM and calponin homology domains 1)
- GNB5 (G protein subunit beta 5)
- TBC1D8 (TBC1 domain family member 8)

Down-regulated or lower (123):
NSDHL, SOX9, DLX2, ELL2, ADM, CDA, CD86, ODC1, LCN2, TM4SF1, SINHCAF, CD59, NME1, PLEK2, C6orf62, RIOX2, COL1A1, MAGEA3, FABP5, IDI1, MGLL, TAGLN2, PRSS23, LMCD1, IGHM,
TUBB2A, HOMER2, NKX3-1, YTHDF1, IGLV3-19, CAVIN1, MN1, CFLAR, STK17A, HMGCS1, EMP1, NUAK1, ZNF185, PEA15, ENO1, XIST, PYCR1, SEMA3C, OXSR1, LPIN1, FABP7, QPCT, CD99, FDFT1, EGF,
UAP1, GPRC5A, CKAP4, RRAS2, OXTR, MSMO1, PHB1, FGF13, TPM1, SQLE, SPHK1, TRAF5, LOXL2, GADD45B, PRDX4, CYP51A1, F13A1, EPHB2, AIM2, BHLHE40, MAPKAPK5, MAGEA6, IGL, TNFRSF17, CEMIP,
SCD, GRB10, LOX, IGFBP3, SLC4A1, COL5A1, NCF2, HMOX1, SERPINE1, CCDC86, DACT1, AK4, LDLR, TFF1, TNFRSF12A, INSIG1, SLC2A1, DHCR24, PLAT, CA1, SLC38A1, XPO7, PNO1, ANXA2, LEF1,
CYB5R2, TGFBI, ENC1, ITGA5, EIF1AX, SC5D, ALAS2, SERPINB2, IGHD, MICALL1, TPM4, IGLJ3, ME1, INHBA, ANXA2P2, JCHAIN, STC2, IER3, SPINK5, VOPP1, SLC16A1, SERPINA3, FASN
